Organism: Homo sapiens
Source: Harmonizome dataset CMAP Signatures of Differentially Expressed Genes for Small Molecules
Set type: small molecule perturbation
Association: gene-small molecule associations by differential expression of gene following small molecule perturbation
Measurement: gene expression by microarray

Increased expression (99):
CNGB3, LMX1B, NIPAL3, TNKS2, RBM3, CEBPD, THSD4, GRM8, RHOT2, KHDRBS1, CSTF2T, PPFIA4, ATF7IP, HESX1, ELAC1, PDZRN3, NTRK2, DLK2, ASTN1, HAPLN1, RPS3A, RGR, PCDH9, CTSZ, PLXNB3,
FAM234B, UPK1B, SULT1E1, IFIT2, PDE7B, SYCP1, GPR135, OASL, CISH, LDB3, FGFR1, WDR55, NUP88, BICC1, SPTBN5, CEBPA, CXCR4, KLF4, IMPG2, BTF3P11, CRTC1, GFI1, SYMPK, APC, CBS,
TADA2A, CREBZF, ENPP2, NUPR1, PIP5K1A, ZNF550, CD209, APAF1, TECTA, PACRG, GULP1, RO60, RNF19B, ZNF639, GTF2A1, MCPH1, DDIT4, LCOR, NTF3, HMOX1, EYA4, PDE10A, ADGRF5, AP2B1, EFNA3,
AIM2, PMAIP1, PCDHB3, ADD2, TCL6, PPP3R1, UBR2, ADH6, MORC1, GRM4, ATF6B, POU5F1B, PRKCA, BHMT2, NBR2, STK16, DOP1B, DCSTAMP, RPH3AL, CLCN4, ITGB3, NBEAL2, HIC2, PHF7

Decreased expression (97):
AAAS, ABCC2, ACTMAP, ALPK1, ANKRD1, AURKC, B3GALT4, BAG4, BEX1, CAND2, CASP5, CCP110, CD79A, CEL, CEMIP, CENPO, CHRDL1, CHRNB1, CIDEC, CNTLN, CNTNAP3B, CYBRD1, CYP2R1, CYP39A1, CYP7B1,
E2F8, ETAA1, FAM184A, FAM186A, FAM50B, FBXL7, FGFBP1, GSTA3, H2AC17, HOXA1, HOXA7, HOXC5, IER3IP1, IFNAR1, IFT22, IFT54, IFT70A, IL1B, IL2, IL36RN, ISYNA1, JHY, KCNS3, KRT9, LINC00115,
LINC00472, LRRC61, MANSC1, MRPL41, MRPL44, MRPL46, MRPL52, NKX3-2, NRTN, OR2F1, OSR2, PDE6B, PDK4, PLEKHA2, PLEKHB1, PLEKHF1, POLL, POM121, PRR15L, RBL1, RUNDC3B, SCARA3, SCUBE3, SERPINB2, SH2D2A,
SKI, SLC12A8, SLC35C1, SLC35F6, SLC3A1, SLITRK5, STAG3L4, SYNGR3, THOP1, TIPARP, TMEM121, TMSB15A, TRIM25, TRMT2A, TTLL1, ZBTB22, ZC2HC1C, ZNF197, ZNF276, ZNF350, ZNF492, ZNF770

Gene set: felodipine-6695
